# LJP006 A549 24H-lapatinib-10

Organism: Homo sapiens
Source: Enrichr library LINCS L1000 Chem Pert
Set type: genes differentially expressed after treatment with a drug or compound
Resource: https://clue.io/

Up-regulated or higher (49):
- ALDOC (aldolase, fructose-bisphosphate C)
- C14orf132 (chromosome 14 open reading frame 132)
- CAMK2N1 (calcium/calmodulin dependent protein kinase II inhibitor 1)
- CCP110 (centriolar coiled-coil protein 110)
- CD24 (CD24 molecule)
- CEACAM6 (CEA cell adhesion molecule 6)
- CHST15 (carbohydrate sulfotransferase 15)
- CLDN18 (claudin 18)
- COBL (cordon-bleu WH2 repeat protein)
- CTSH (cathepsin H)
- DRAM1 (DNA damage regulated autophagy modulator 1)
- EBP (EBP cholestenol delta-isomerase)
- ELOVL6 (ELOVL fatty acid elongase 6)
- FADS1 (fatty acid desaturase 1)
- FDFT1 (farnesyl-diphosphate farnesyltransferase 1)
- GLUL (glutamate-ammonia ligase)
- HMGCR (3-hydroxy-3-methylglutaryl-CoA reductase)
- HMGCS1 (3-hydroxy-3-methylglutaryl-CoA synthase 1)
- INSIG1 (insulin induced gene 1)
- KRT8 (keratin 8)
- LDLR (low density lipoprotein receptor)
- MAGEA3 (MAGE family member A3)
- MAGEA6 (MAGE family member A6)
- MME (membrane metalloendopeptidase)
- MMP1 (matrix metallopeptidase 1)
- MSMO1 (methylsterol monooxygenase 1)
- MT1E (metallothionein 1E)
- MT1G (metallothionein 1G)
- MT2A (metallothionein 2A)
- MYB (MYB proto-oncogene, transcription factor)
- NUPR1 (nuclear protein 1, transcriptional regulator)
- PCK1 (phosphoenolpyruvate carboxykinase 1)
- PLEKHM1 (pleckstrin homology and RUN domain containing M1)
- PSPH (phosphoserine phosphatase)
- RAB11FIP1 (RAB11 family interacting protein 1)
- SCD (stearoyl-CoA desaturase)
- SDC4 (syndecan 4)
- SLC1A1 (solute carrier family 1 member 1)
- SLC2A6 (solute carrier family 2 member 6)
- SLC5A3 (solute carrier family 5 member 3)
- SQLE (squalene epoxidase)
- SREBF1 (sterol regulatory element binding transcription factor 1)
- SREBF2 (sterol regulatory element binding transcription factor 2)
- ST6GALNAC2 (ST6 N-acetylgalactosaminide alpha-2,6-sialyltransferase 2)
- TFF3 (trefoil factor 3)
- TIMP3 (TIMP metallopeptidase inhibitor 3)
- TPP1 (tripeptidyl peptidase 1)
- TSC22D3 (TSC22 domain family member 3)
- VDAC1 (voltage dependent anion channel 1)

Down-regulated or lower (19):
LYPD1, CXCL8, SATB1, CYTL1, TNC, UGDH, LCN2, TUBA4A, VCAM1, TMSB15A, FOS, PRKD3, QPCT, NME4, ANXA1, TRIB2, CDC42, CD44, UCHL1
